# Genes Changed In The Heart Of Dox Treated FRDAkd Mice At 16 Wk GSE98790

Organism: Homo sapiens
Source: Enrichr library HDSigDB Human 2021
Set type: gene signatures collected for Huntington's disease research
Resource: https://www.hdinhd.org/

Genes (1156):
KDELR3, NGF, MTPN, RREB1, ACTB, ZBTB17, CCDC117, LOXL2, ITGB3BP, TIPIN, MMAB, AKR7A2, MMP10, F8A2, SDCBP, LYSMD4, RPS6KA4, SMIM29, LAMP2, DCT, UNC45B, TUFM, ZMYND11, TPCN1, POLR2M,
LGMN, ENPP1, AQP7B, CFP, TNFRSF11B, SFT2D1, SLC22A5, PAIP2B, HTRA1, ABCB8, BLVRB, DDRGK1, RBM38, LHFPL2, COQ9, TSC2, USP41P, CHSY1, ABAT, DYNLL1, CLCN3, DRC8, ZNF333, P2RY6, VPS29,
DHX32, CDS1, CERCAM, TMEM82, PGAP2, EIF1AX, POLR2J3, F13A1, MXRA8, LRRC14B, CA4, FHL1, IFITM1, CACFD1, SSR2, FCF1, PANX1, MAVS, ZNF136, DHX15, COG6, CYGB, TBXAS1, FXN, DCN,
CHPT1, CDK16, PPM1K, NFIL3, NRDC, PODXL2, METTL9, SCUBE2, ADPRHL1, CKLF, RHOC, ADCY6, IFT81, AKAP8L, CSTB, ARPC3, FAM220BP, ARPC4, ACSL6, PNPLA2, CD248, MED25, TTC17, YWHAZ, IER3,
EGLN3, FBLN2, STAB1, ROM1, VAT1, SLC41A3, CXCL16, MCAM, TECR, ACTN1, TMEM205, LOXL1, PINK1, ST3GAL5, HSD17B12, RAP1GAP2, UAP1L1, MTOR, CMTM7, SRI, LITAF, SLC17A7, C1QC, DMAC2, CCSER2,
PAQR9, WIPF1, CIB1, ACTR3, ATP6V1A, PRC1, LOX, PTPN6, H2AC7, ACER3, OLFML3, YBX2, PPARG, SLC7A5, ARHGEF15, CAVIN3, SEPTIN9, TLR7, CYB561, OSBP2, MKNK2, TMEM97, GDF15, GCDH, RPL12,
ART5, ST3GAL3, GUCD1, ZNF768, LSMEM1, AFMID, CDKN1C, GZMM, CD68, MPP1, KLF9, CDC14C, H2AC8, FSTL1, MAGIX, SPIC, F2R, CEP112, RAB32, HMGN5, LMTK2, E2F1, MFAP5, PABPC3, SNRPG,
RPS6KA2, MCF2L, LAT2, THRSP, LPAR6, NCF4, CEACAM21, NCKAP1L, PIK3IP1, GHR, RHOG, CXCL1, THA1P, ANK1, TNXA, COL6A1, DCUN1D2, KCNK13, AOPEP, JUNB, CDK5RAP1, MYL6, GTPBP2, TPM1, ARMCX2,
ASB13, PHKG1, HEMK1, RCAN2, RPL3L, PFKL, DAB2, PRPF19, AKR1B10, OGDH, SLC40A1, EGR1, GATB, GLO1, PAMR1, SRRM2, PRCP, SHISA5, MYZAP, COL3A1, KLHL21, PPP1R3C, BIN1, SDC2, FAHD2A,
SH3RF2, GPX7, ZFYVE21, ZEB2, RENBP, ANAPC16, BAG6, CAVIN4, MRPL55, ARPC1B, CTSB, HFE, ELOVL1, RCSD1, ACY1, CYP2D6, SNRK, PICK1, HVCN1, RAP1BL, LIMS2, ATP1B3, LAMB2, SRPX2, ANGPTL2,
CYFIP2, CORO1C, PCNT, SPP1, COX10, CDNF, USP46, NOMO2, PFKFB2, STARD10, SERPINB6, AP5S1, PTGIS, FITM2, GCOM1, FAM76A, KCNK3, S100A11, BBLN, PFKM, LPIN1, SNN, RTL6, ABCC8, ENDOD1,
COL1A2, CISD1, SERPING1, PPP3CC, KCNIP2, NFIX, SH2B1, BAG3, CTSK, IER5L, DEPP1, MVP, SYNGR1, TGFBR1, MCM6, SH3BGRL3, CLTA, SLC48A1, OTOP1, C4A, ESRRA, NAPRT, RSL24D1, UCK2, MCM5,
ART4, UHRF1, EFEMP2, PTBP1, ASB2, TMSB4X, FHOD3, SLC12A7, NNMT, CERS2, PCOLCE2, PRKCB, DGCR6, FXYD6, KLHDC1, PRRC2B, SIGLECL1, OSTC, ABCC3, PABPC1, MMP14, THBS2, RDM1, MIGA2, ZNF428,
CCNB1, SULF1, CBR3, AQP7P3, SLC25A38, SLC25A19, EEF1E1, RPL36A, PLIN4, TTLL1, SNX2, PLA2G15, AQP1, SIRPG, IVD, SPRYD7, CNST, TTC3, RAPGEF4, C1QA, TGFB2, CSRP1, BOLA2B, VEGFA, PABPC4,
BCAT2, DNMT3L, TTN, AXL, ANKS1A, EIF4A1, REEP5, SPSB1, USP18, ACAT2, H3-5, RAPSN, AKAP6, RPS16, SPTB, MARCKS, PF4, NFKBIZ, EIF4EBP1, SPRR1B, FRZB, RPS5, FOLR2, ESM1, MIF4GD,
RNF123, CDC42SE1, TPM3, H2AZ1, LXN, CAMTA2, BHLHE40, CD86, CP, FAM131A, SASH3, ACADS, MARCKSL1, MACROD1, CD300LD, BUD31, MAD2L1, FCGR2A, RAB7B, KANK3, MED16, RCN3, RAP1B, CYCS, ZNF691,
CBFB, RPL19, THY1, ARL11, GPT2, ASAH1, SOAT1, REPIN1, SAMD9L, DUSP1, SPCS3, NOP58, CTSH, HSPD1, SELENOF, CDH13, MYLK3, FAM220A, ATXN2, FOXRED1, GCHFR, COX7A2P2, LUM, OSMR, SLC4A3,
ULK2, CCR5, M6PR, CCL4L2, IVNS1ABP, ALDH5A1, DDO, ASB10, SIRPA, ICAM1, KDELR2, FKBP4, PITPNC1, GPR176, YWHAB, IFITM3, PSMD8, PTPN18, LRP12, TSNAX, ACSS1, ADAM8, CALM2, NT5DC3, DNAJA4,
SH3KBP1, ACSL5, ESRRB, DPY30, PYGM, TOP2A, TXLNB, TTC27, AK3, BMPER, PCCB, C1QB, NHP2, F8A1, DNAJB2, EVI2A, TIMP4, IFITM2, CASP1, TARS3, TANGO2, TPM4, LAMB3, LGALS9B, INPP5E,
BRIX1, RTN2, CCL21, SSR4, COL4A2, THG1L, RORC, EFNB3, HCN2, RBM3, LGALS4, OXLD1, SYNPO2L, VLDLR, TCEAL8, PLAC8, UBQLN4, MRPL4, ARHGAP30, CD44, ALDH4A1, CLPTM1, SPG21, IGSF1, PRODH,
PEX6, NMRAL1, TMEM176B, UQCC1, SEC61G, TUBA1B, RAB11FIP3, AKAP7, CD300LF, RETSAT, GCLM, MS4A7, FCGR3B, CTSC, NUB1, VAMP7, CIB2, KYAT1, LCN2, SLC25A11, FOLR3, DCAKD, SSPN, ZNF394, ARG1,
FSD2, RPL13A, FCN2, MLXIPL, PCOLCE, CD300LG, PLIN3, H2AC12, TMEM51, MTDH, RBMS3, ITGA5, CCL18, FLNA, ABHD5, SELPLG, FAHD2B, PF4V1, PPP2R5D, AGTRAP, RPS6KA1, LYVE1, CXCL3, PROS1, FLCN,
SLC66A3, DPP7, RIC8B, NRROS, RNF5, ALOX5AP, ACY3, DGAT2, CLEC7A, SRPX, MT2A, PRKAB1, ACVR2B, ANXA3, TMED3, NDUFS2, APIP, AKR7A3, RPL3, CCL3L3, FOXN3, CAMK2A, NAA35, SMIM41, SESN1,
NARS1, UBE2B, MYOCD, GNA12, LPAR1, FITM1, BICC1, NUPR1, GAB1, RPL7A, SAT1, ARPC5, PSAT1, RAB15, RGS10, HJV, HDAC11, AQP7, PSMA5, PANK1, UBAP2L, TRIQK, TXNRD2, EML1, CDCA3,
HRC, SRSF2, PSMA7, SCN4B, ARHGDIB, KLHL30, CTNNAL1, BCKDHA, SPR, PRXL2A, RHOT2, UNC93B1, FLAD1, ADAM9, SPHK1, ATE1, TUBB2B, PRPF38A, SPARC, PSMA4, GPRASP1, SLC25A47, FNDC5, HBEGF, NPM3,
CXCL2, FLVCR2, SH3BGRL, SERPINH1, CLEC6A, KCNAB2, EEF1A2, NOL12, PSMD14, SNX10, FBXO31, PDE1A, MRPS25, CDCA7, NME1, ABHD8, DGCR6L, CCL15, LDHD, ABI1, EPAS1, CCL3, MLLT11, ALDH3B2, WLS,
OLFML1, IRX2, B9D1, EIF4A2, EXTL1, SPRR1A, SRA1, ADSS1, MUS81, CLEC4D, PNO1, CD52, PPP2R5C, NPRL3, TNNT1, MAPK14, CD53, SH3BP2, PFN1, LYNX1, SLC25A12, LTO1, LGALS9, PDP2, GRN,
AKR1B15, LGALS3BP, CCL7, EIF1AY, MAPRE2, TST, AKAP1, GMFG, CCL2, GPX1, SLA, INPP5A, H3-3A, ATPAF2, LHFPL6, CCL3L1, TUBB2A, RILPL1, GPX8, CCL4L1, MGLL, DTYMK, ENTPD5, DENND3, PERM1,
CCDC80, APAF1, BIRC5, RMND1, MEOX1, CEP85, SEC61B, LGALS9C, CD59, SLAMF9, GNB1, ENTPD4, RPL38, PMP22, GLIPR2, CORO1B, ARL6IP1, SIGLEC1, ARHGEF19, ANO10, SLC24A3, WBP1L, MTFP1, RAB3A, P3H3,
GNB3, LYZ, PSKH1, CCN5, RPL30, KCNV2, DCXR, FKBP11, EDNRB, EIF6, TUBB6, WNK2, UBL7, CAMK2N1, GPT, SLC35B1, VMP1, NACC2, TFRC, FCGR2B, CORO6, CYP2D7, VSIG4, SERPINA3, OPLAH,
ANO4, FXYD5, ALDH1A2, LCP1, EBPL, ZYX, CCL4, APOE, MMP2, RBPMS, SERTAD1, SPTBN1, AIF1, KMT5A, ATF4, PTX3, GNL3, GMDS, MNMIP1, ECHDC2, PRDX1, KIZ, GJA5, SLC25A42, COA5,
GRHPR, LRRC39, STAT3, NAP1L1, CMPK1, PDK2, ATP6V1H, SUDS3, HDHD5, FBLIM1, FAM234A, RAMP1, TMBIM1, ANXA5, IDH3A, TCF15, MT1X, FAAP20, RAB5C, TMPRSS13, MKKS, TGOLN2, ESYT1, PGM5, CDK1,
CRYBA4, HK3, PTN, NHLRC1, HHATL, RPL39, INHBA, LGALS3, CDC14B, POLRMT, LMNA, CDK2, SELENBP1, FAM114A1, LIG1, ENO3, APOD, P2RY1, POLR2J2, MCM4, VWA5A, IFI30, NPM1, CKM, TGFBR2,
ANPEP, P2RY13, TMSB10, FCGR3A, COL16A1, NOMO1, FBXO44, FASTK, PRDX4, PSMD11, IGF1, ADGRE1, RETREG1, SORT1, NANS, SGK1, NIP7, SNX7, STRADB, OPTN, LYNX1-SLURP2, RMDN3, PPIC, PRELID1, POLR2J,
TCIRG1, KLHL6, RPL36AL, COL5A1, FSCN1, HEXB, ZFAND2A, ORC6, VIM, SKAP2, VDAC1, FKBP10, WDR1, ECM1, HMGB2, MYBPC3, PACRG, MS4A6E, ANXA2, ALG5, SNRPGP15, CYP2B6, TLR2, COLGALT1, PHF11,
CTF1, DPP8, TUBB, AMIGO2, LPXN, DCAF13, CRAT, SVEP1, NUDT6, UBE3B, MAGED2, RPS7, CD63, TREM2, PIP4K2A, ANTXR1, PLEKHB2, LRRC20, SMTN, AMZ2, LAPTM5, CASP5, CLEC4C, TIMP1, H2AC4,
FXYD6P3, DELE1, DAP, FAH, SGCA, CMTM3, EEF2, KLF2, C4B, BOLA2, BCAT1, SPAST, RRM1, EMP1, GRB14, NIFK, NECTIN3, AHNAK2, SLC22A1, PRF1, ZNF670, TCEA3, NOMO3, COQ3, DHDH,
EHD1, ARHGAP45, MRM3, WHRN, RRBP1, SMARCB1, SRL, F8A3, PLA2G12A, TRIM47, CIBAR1, LIMA1, SERPINF1, TMOD4, SNAI3, RTN4, IPO13, VCAM1, CAMK2B, CLEC4A, GASK1B, ZFHX2, MEDAG, ABLIM2, FN3K,
CDR2, ZDHHC7, PBK, ANKRD1, MGRN1, SLC47A1, AKR7L, IFIT3, EMP3, SERP1, CCL23, HDAC1, NUTF2, MCFD2, CLIC5, LY9, ABCC9, TNNI3K, GMPR, SOCS3, ABCC5, CTSZ, P4HA1, GPNMB, PCYT2,
SPAG5, TRPC4AP, ATP6AP2, SIGLEC24P, CSF1, TGFBI, CALCOCO1, REEP6, PIGO, LRRC10, TEF, DUSP28, MCRIP2, SLC15A3, ETFB, PXMP2, DPYSL4, LSP1, NUBP1, TRAFD1, CFDP1, MEIS1, NIBAN2, HPRT1, MREG,
FEN1, CORO1A, PXYLP1, SNAI1, CDC20, FBXL22, SIRT2, MOGS, TBC1D10C, CBR1, IGFBP7, H2BC11, MEIS2, ANXA2P2, GFER, BGN, PACSIN3, FCGR2C, SLC35B3, C1QTNF12, FAM111A, CH25H, ADAMTS2, RHOBTB2, TYROBP,
GNPTAB, RXRG, PCCA, MAN2B1, CCL8, MRC1, VKORC1, GAA, VEGFB, MMP23B, ARHGAP24, AKR1A1, MMP3, GPR22, FPGT-TNNI3K, NECAP2, C4B_2, SH3GL1, MOV10L1, LMAN2L, ADAM19, RXRB, COTL1, TMC7, PLSCR1,
MMP12, DOC2GP, TOLLIP, PTDSS2, SLC11A1, DPEP2, SMPD2, PLEKHF1, CTPS1, TRIL, BCKDK, PROX1, CCN4, ADAMTS5, VAV1, S100A4, CASP4, AFG3L1P, ETHE1, CDC42, RPS26, PLEKHO2, BMP1, MS4A6A, MSN,
ALDH3B1, RARB, FCN1, SLC25A26, SEC13, GSTK1, CYBA, MCEE, HMOX1, PLA1A, INPPL1, TNC, SDC3, GUSB, TCF21, SLC47A2, DPYSL3, FLT1, EGLN1, TUBA1A, LY86, CIDEA, NUSAP1, CDCA4, TMEM87A,
TNXB, MYO1F, S100A6, OGDHL, CAPG, RPS26P11, ATP8B1, TMEM43, PHLDA3, ZMIZ2, TMEM63B, ACSS2, ANLN, C1QTNF4, COX7A2, KLHL24, NUDT5, CNN3, ARRDC4, CD84, SNRPD1, BLCAP, RRAS, AEBP1, HDAC5,
HDLBP, SH3GL2, TYMS, NUDT8, ANXA1, SRM, HMGN3, RGCC, ZFPM1, TMEM50B, ARF6, ARRB2, TMEM143, FGL2, PLD4, PMM2, CDT1, NRBP2, HERPUD1, TSPO, ACOT9, RNASE4, BTK, FMO1, CALM3,
RAB8B, SORBS1, SIRPB1, LRRC57, MFSD1, TXNDC5

Study: GSE98790
